Organism: Mus musculus
Source: Enrichr library SysMyo Muscle Gene Sets
Set type: genes differentially expressed in disease samples or models against controls
Resource: http://sys-myo.rhcloud.com/

Up-regulated or higher (27):
Acp5, Cpxm2, Isg20, Mkrn1, Fos, C1qtnf3, H2-Aa, Alas2, Ube2l6, Tfrc, Kera, Mmp9, Spp1, Pip4k2c, Wif1, Tnmd, Ibsp, Epb41, Snca, Ctsk, Ca2, S100a8, Fmod, Col11a1, Bglap3,
S100a9, Mmp13

Gene list: MGS183 Murine quad and tibialis anterior age21d dysf v ctl PMID 16288871
Study: PMID:16288871
